Commensal Skin Fungi Psoriasiform GSE144850 4
Mus musculus, Enrichr library RNAseq Automatic GEO Signatures Mouse

Study: GSE144850
Set type: genes differentially expressed between conditions of a GEO RNA-seq study

Up-regulated or higher (250):
4930523C07Rik, Acly, Actg1, Actr3, Aebp2, Akap13, Akr1a1, Aldoa, Anxa2, Anxa6, Ap2m1, Arf4, Arf6, Arhgdib, Arhgef1, Arid5a, Arpc5, Atp5f1b, B2m, Bhlhe40, Birc3, Btg2, Capg, Capn2, Capza1,
Capzb, Cbfb, Ccnd3, Ccr6, Cd164, Cd3g, Cd44, Cd52, Cd82, Cdc42, Cfl1, Cish, Clic1, Cnbp, Cnn2, CR936839.1, Crem, Crip1, Ctbp1, Cytip, Cyth4, Dazap2, Dennd5a, Dgka, Dock10,
Dock2, Dusp5, Edem1, Eef1a1, Eef2, Eif3h, Eif5a, Elavl1, Elmo1, Emb, Eno1, Esyt1, Ets1, Fam107b, Fkbp1a, Flna, Fmnl1, Fosl2, Fth1, Ftl1, Fxyd5, Fyb1, Fyn, Galnt6, Gapdh,
Gm2a, Gna13, Gnai2, Gnai3, Gnb1, Gpx1, Gramd2b, Grk6, H2-D1, H2-K1, H2az1, Hif1a, Hnrnpa2b1, Hnrnpf, Hnrnpl, Hopx, Hspa1a, Hspa8, Icos, Id2, Ier5, Ifnar1, Ifngr1, Il18r1, Il1r2,
Il2rb, Il7r, Itgb7, Itm2c, Jak2, Jpt1, Jund, Kdm2b, Laptm5, Lars2, Lbr, Lcp2, Ldha, Limd2, Lmna, Lmnb1, Lsp1, Ly6e, Madd, Map2k3, Mapk1, Mapkapk2, Mapkapk3, Mbd2, Mcl1,
Mif, Msn, mt-Atp6, mt-Co1, mt-Co2, mt-Co3, Mta2, Mtrnr2l7, Myl12a, Myl12b, Myl6, Ndfip1, Neurl3, Nfkb1, Nfkbia, Nt5e, Oaz1, Odc1, Ogt, Orai1, Ostf1, Pde4b, Pfn1, Pgam1, Pgk1,
Pitpnm1, Pkm, Plp2, Pnrc1, Ppia, Ppib, Ppp1ca, Ppp1cc, Ppp1r15a, Ppp2r1a, Prelid1, Prex1, Prkar1a, Prr13, Psme3, Ptk2b, Ptp4a1, Ptpn22, Ptprc, Puf60, Rab8b, Rac2, Rap1b, Rassf5, Rbm3,
Rgs2, Rhoa, Rhog, Rnf19a, RP24-560O24.2, Rpl41, Rps11, Rps3a1, S100a10, S100a6, Saraf, Satb1, Sdcbp, Selplg, Sla, Septin11, Septin9, Sh3bgrl3, Sh3kbp1, Shisa5, Skil, Slc25a19, Slc25a5, Slfn2, Sorl1,
Sri, Ssh2, Stat3, Stat6, Stk10, Stk17b, Sumo2, Surf4, Tap1, Tcf7, Tex2, Tgfbr2, Tle5, Tmed2, Tmem123, Tmem59, Tmem64, Tmpo, Tmsb10, Tmsb4x, Tnfaip3, Tnfrsf1b, Tonsl, Lcp1, Tpi1,
Tpm4, Tprg1l, Traf1, Tram1, Tsc22d3, Tuba1b, Ubb, Ubc, Ube2i, Ube2j1, Ubl3, Ucp2, Uhrf2, Vars1, Vim, Vps37b, Wdr1, Xbp1, Ywhah, Ywhaq, Zc3hav1, Zdhhc18, Zfp36l2, Znrf1, Zyx

Down-regulated or lower (250):
Prpf4b, Klk7, Ank, Pdzd2, Rps16, Ggct, Nucleolin, Eif2s2, Homer2, Fau, Smad5, Gm42669, Chd4, Dag1, Golga4, Iffo2, Ttn, Cwf19l2, Rfc1, Pabpc1, Lrrc17, Akap5, Tpt1, Wdr89, Scaper,
Tpm1, Gan, Csnk2a2, Pbx1, Hsp90ab1, Sbsn, Klf3, Dync1h1, Cand2, Myo6, Huwe1, Dst, mt-Nd5, Gpnmb, Tcf4, Raph1, Hal, Luc7l3, Prkar2a, Metap2, C2cd2, Usp34, Rpl12, Plxna2, Col1a2,
Gsk3b, Smc1a, Hebp2, Zfp644, GM21897, Tns1, Ahnak2, Usp7, Tnnt3, Rpl21, Arl4a, Ppl, Zfp106, Mafb, Trim56, Ttc3, Sltm, Rpl22, Csnk2a1, Ube2k, Mef2c, Rere, LTO1, Pgrmc2, Itga6,
Dync1i2, Nfib, Gas7, Fbxw7, Nedd4, Map1b, Gm42927, Dynlt3, mt-Nd6, Filip1l, Rbbp6, Nsd1, Iqsec1, Dsc1, Cst6, Ap1s3, Grip2, Timp2, mt-Nd2, Golgb1, Rpl37rt, 1700025G04Rik, Eif3a, Acin1, Itpr3,
Zbtb20, Nfic, App, Eea1, Sptbn1, Ryr1, Maf, Fxr1, Daam1, Rpl23, Dsp, Pnisr, Gm17132, Eef1b2, Serbp1, Grtp1, Rpl31, Pam, Rps23, Atrx, Tpm2, Arhgef12, Dcn, Afdn, Acad9,
Pabpc4, Nsa2, Klf4, Cnot12, Dstn, Clip1, Ash1l, Fgd4, Rpl27a, Rplp2, Hmgn1, Fstl1, Cdc42bpa, Sec61g, Akap9, Llph, Zhx3, Ppm1a, Tanc1, Psmc1, Grn, Timm22, Rrbp1, Jmjd8, Ptpn14,
Prickle3, Rsrc1, Plxdc2, Phactr2, Neb, Auts2, Lmo4, Hook3, Ktn1, Atp2a1, Npm1, Cetn3, Rpl6, Eif5b, Pde4dip, Crispld2, Me1, Pcmtd1, Arglu1, Enah, Pof1b, Rpl5, Dapl1, Rps20, Cd2ap,
Il6st, Ccdc88a, Camsap2, Kif1c, Ctnnbip1, Plpp3, Gm42785, Rapgefl1, Hnrnpll, Zfp457, Rpl14, Eif4g1, Magt1, Xirp2, Mmachc, Pdap1, Dbi, Kif1b, Erp29, Taok1, Polr2l, Herc2, Bmpr2, Gm10076, Lifr,
Col8a1, Ppp3ca, Bpnt2, Glg1, Nfix, Nipbl, Ppp2r3a, Mbnl2, Ube2c, Sparc, Baz2b, GM21750, Syne2, Wls, Wdr26, Bptf, Amotl1, Trim2, Osbpl1a, Ybey, Luc7l2, Pik3r1, Pa2g4, Sumo3, Rps24,
Glrx2, Spink5, Qser1, Zc3h15, Fus, Setd1b, Oxct1, Rock2, Creg1, Golim4, Cdc73, Lpl, Ylpm1, Tulp4, Nfia, Ppig, Rpl13a, Ccdc80, Ptms, Nrdc, Map3k20, Nucks1, Chmp4b, Cltb, GM21962
